Organism: Homo sapiens
Source: Enrichr library L1000 Kinase and GPCR Perturbations
Set type: genes differentially expressed after knockdown, knockout, mutation or overexpression of the named gene
Resource: https://clue.io/

Up-regulated or higher (300):
ABHD8, ACR, ACRV1, ACSL4, ACTR1A, ACTR5, ADAM11, ADAMTS8, AFF3, AGRP, AKT2, ANKMY1, APCS, APEX1, ARHGDIA, ARHGEF15, ASTN1, ATP4A, BICD2, BLK, BTG4, BTRC, C19orf73, C22orf31, CAB39L,
CACNA1E, CADM3, CAMK4, CBLIF, CCDC106, CCDC170, CCDC59, CCT8L2, CD244, CDADC1, CDH4, CDK2AP1, CDKAL1, CDON, CEP290, CEP63, CEP68, CHRNA6, CLCN6, CNNM2, COLEC12, CTAGE1, CUL3, CUL7, CYP2A7,
CYP2B6, DAAM1, DAZAP2, DDX50, DDX52, DENND2A, DET1, DHODH, DIS3, DISC1, DLK1, DNAJC15, DNAJC4, DRC3, DROSHA, DUT, EBLN2, EIF1AX, EIF2S1, ELP5, ELP6, ENGASE, ERLIN2, ETAA1, ETV3,
FAM120C, FAM124B, FAM131A, FAM182B, FASTKD2, FCF1, FGF22, FN3K, FRMPD1, FYCO1, FZD10, GAD2, GDI2, GIT2, GLE1, GON4L, GOT1, GPR3, GPR50, GPX5, GRIA1, GRIA4, GTF3C5, HDC, HELLS,
HILPDA, HOXA7, HSPA4L, HYDIN, IFNA14, IGHD, IL21, INPP5D, IQCH, IQSEC3, IVD, JHY, JRKL, KCNC1, KCNJ10, KCNJ14, KCNQ3, KDM4A, KIAA1654, KIF22, KLF7, KLHL12, KLHL35, KNTC1, KPTN,
KRT33A, KRT75, KRT84, LATS1, LCOR, LHCGR, LHFPL2, LILRA2, LOC100127886, LOC100130331, LOC100131825, LOC155060, LOC157627, LOXL3, LPAL2, LRP1B, LRRC8B, MAGI2, MAGOH2P, MAP7D3, MAPK1, MAPK13, MAPKAPK5-AS1, MAX, MCM3AP,
ME2, MED25, MELTF, METTL8, MFAP5, MID1, MINAR1, MKRN2, MLST8, MPP2, MRM3, MRNIP, MRPL46, MST1L, MUC7, MYC, MYG1, MYL4, MYO9B, NBR2, NDE1, NDST4, NFE2, NFKBIE, NFYA,
NOL10, NPRL3, NSUN7, NUP188, OCLM, OPN1SW, OPRL1, OR1F2P, OR2H2, OR7C1, OVOL1, OXLD1, P2RX7, PACC1, PARPBP, PEF1, PFKL, PGLYRP4, PHEX, PIGC, PLA2G10, PLEKHA8P1, PLSCR2, PPP1R7, PREP,
PREX2, PRKDC, PROSER1, PSG11, PSMD5, PSTPIP1, PTGES2, PYGM, PYROXD1, RASGRP2, RBPMS, RCVRN, RGS12, RHOH, RIBC2, RIMBP2, RNASEH2B, ROCK1, RPA4, RPL3L, RPL7A, RPS24, RRH, RS1, RUSC2,
RUVBL2, RWDD1, SCGB2A2, SCN8A, SEC31B, SERPINA1, SEZ6L, SH3TC2, SIGLEC5, SLC11A1, SLC4A1AP, SNRNP35, SOX10, SPRY4, SSX7, STAMBPL1, STX12, SYNGR4, SYNM, TAF12, TAF6L, TAF7L, TAP2, TAS2R16, TAX1BP1,
TBKBP1, TBL3, TBX5, TCP11, TCTN3, TF, THAP1, TMCO6, TMEM39B, TMEM8B, TNFRSF8, TNNI3K, TOB2, TOPORS, TREML2, TRHR, TTLL1, TTLL4, TTLL5, TTTY15, TUBA4A, TUT7, UBE3A, ULK2, ULK4,
USP7, VAV2, VAX2, VIPR1, VPS13D, VPS50, WDCP, WRAP53, XCR1, YEATS4, ZC3H14, ZC3H7B, ZDHHC17, ZEB1, ZNF137P, ZNF202, ZNF208, ZNF217, ZNF263, ZNF287, ZNF480, ZNF493, ZNF79, ZNF839, ZSWIM1

Down-regulated or lower (300):
GLP2R BCL2 PEX3 CRYGC SCN1B HPCAL4 CACNG5 C8ORF60 CCND3 RPL12 HERC3 ANK2 WNT5A WDR59 AVP MLPH LHX3 GSTM2 DENND3 MKLN1 KCNC2 ZNF556 BTD SLC26A1 MEPE
SNRPD3 CRHR2 RABEP2 GDF11 LFNG PAX1 SIGLEC8 CAMK1D ZBP1 SCCPDH ZNF646 ACADVL ARID4B IDH3B CA11 VOPP1 PIGQ NOX5 ZBTB14 PGS1 CYLC1 COX8A RABGAP1L RPL30 TOM1
RPL37 CALCB SPTBN4 DNM1 RPL13A STX11 CLASP1 WAPL NADSYN1 DDX47 SDF4 LRP10 APBA3 DDX19A LIM2 NKTR ATP6V0A1 EXOG GMIP MCCC2 FTH1 CITED2 KLRK1 REEP5 RCE1
ATG2A RALGDS TMED9 FAM186A B4GALT2 KCNJ9 HSPA12A OSBPL10 HDAC7 VPS45 BTN3A1 ORC4 BET1 GIPC1 KEL TECPR2 VPS54 PTMA GNA11 TPSD1 FAM168A CLCN1 ARAP1 GPR153 MAPK1IP1L
MINDY2 LRRFIP2 LOC440792 DGCR5 CFAP70 TMEM50A STYXL1 CTSL SLC35F6 RFPL2 KLRD1 ROM1 PNPLA2 HLA-E MRC2 GLI1 TEDAR SLC35B1 RRAGC JAK2 IRF3 LMX1B NDUFAF5 CD180 ENTPD2
SRPRA ALKBH4 MAP6D1 RPS6KB1 BAZ2A FBP2 HHIPL2 MTNR1B SLC12A3 FOXE1 FOLR2 MAPK8IP3 PRR14L DEPDC5 ECE1 PPIA SSH3 OTUB2 MR1 KLHL27 CCDC85B IQCB1 SCAP MTUS1 CLEC11A
RPL23AP53 LOC646934 SLC25A14 CTCF PIDD1 EMD ILRUN GRK6 TNFRSF11B SLC12A6 AIM2 PCYT1A POLR2K SUPT7L HTR7P1 ZSWIM8 DPH5 EHMT2 ESRP2 DPH2 CYB5B CLSTN1 NQO1 S100A6 H1-1
MVK GGT1 LEF1 PADI3 FLT3LG APPBP2 PGRMC1 AP5Z1 CDC42EP4 CAMTA2 ITGB5 CHPF2 CEMIP KMT2D AQP2 SUGP1 PRRX1 MRPS2 MAN1A2 NKX6-1 DMAC2 CDS1 CMPK1 C1QB PAX8
CHRNG MOXD1 TM9SF2 PSD JMJD6 ACBD3 SSTR1 ZZEF1 RUBCN DDB1 STX7 GNAI2 TM9SF3 CUZD1 CHMP5 KRT37 STUB1 TOMM20 HNF1A ZNF212 GABARAPL3 USO1 KMO MGST2 SMG7
LOC100129648 POFUT2 TMEM214 PGPEP1 TIMM10B ABCA2 CYP3A4 FOXL1 CRTAP COA3 OR7E24 FNDC8 PIK3CA SARS2 FRS2 PPARG PDE1B CYCS IQCE PHF1 TIMCC KLF12 MINK1 IST1 INO80B
NDUFS7 DYNC1LI1 KLF17P1 THRA ARL8B SUPT5H AHR CTDSPL SQSTM1 APOBEC1 MAP2K4 ADGRE2 PKD1P1 SDK2 MYOD1 PXN HEATR6 DENND4C CES1P1 GOLGA2P5 QPCTL PSAP NHLH1 DSTYK UTP3
POM121 CEBPB HACD3 FIS1 LYN RAB3A MBD2 RHOQ DNM2 SREBF2 FGF17 GOLGB1 CHMP1A CHRD EMC3 OGG1 TAOK2 RPS15A TTLL3 PNLIP MINDY1 TUBD1 GATAD1 KCNA10 CDK13

Gene list: GPR150 knockdown 96h A375
